Organism: Homo sapiens
Source: Harmonizome dataset LINCS L1000 CMAP Signatures of Differentially Expressed Genes for Small Molecules
Set type: small molecule perturbation
Association: gene-small molecule associations by differential expression of gene following small molecule perturbation
Measurement: gene expression by L1000 assay

Increased expression (14):
1060P11.3 AKR1C3 CAST DDIT4 FRZB HERPUD1 MAN1A1 NPTX2 PHGDH SLC38A1 TGFBI THBS2 TMT1A TOB1

Decreased expression (9):
MAGEA6 MAGEA3 DKK1 KLK11 AQP3 PRAME NTS COL4A5 GNAS

Gene set: BRD-K09991945_GSK-3 Inhibitor II_MCF7_24.0_h_10.0_um
